Gene set: CPC013 VCAP 6H-BRD-K96433222-10.0
Species: Homo sapiens
Database: Enrichr library LINCS L1000 Chem Pert
Set type: genes differentially expressed after treatment with a drug or compound
Resource: https://clue.io/

Up-regulated or higher (39):
- AAGAB (alpha and gamma adaptin binding protein)
- ADCY2 (adenylate cyclase 2)
- ADGRB3 (adhesion G protein-coupled receptor B3)
- ALDH3A2 (aldehyde dehydrogenase 3 family member A2)
- ARID1A (AT-rich interaction domain 1A)
- ARTN (artemin)
- BABAM2 (BRISC and BRCA1 A complex member 2)
- BCAT1 (branched chain amino acid transaminase 1)
- BLOC1S1 (biogenesis of lysosomal organelles complex 1 subunit 1)
- BTBD7 (BTB domain containing 7)
- C2 (complement C2)
- C2orf68 (chromosome 2 open reading frame 68)
- C6orf62 (chromosome 6 open reading frame 62)
- CACTIN (cactin, spliceosome C complex subunit)
- CALM1 (calmodulin 1)
- CASP6 (caspase 6)
- CCL5 (C-C motif chemokine ligand 5)
- CD84 (CD84 molecule)
- CDK10 (cyclin dependent kinase 10)
- CEACAM1 (CEA cell adhesion molecule 1)
- CHKB (choline kinase beta)
- COG7 (component of oligomeric golgi complex 7)
- CTNNA1 (catenin alpha 1)
- CYP39A1 (cytochrome P450 family 39 subfamily A member 1)
- DYNC1LI2 (dynein cytoplasmic 1 light intermediate chain 2)
- EIF1AX (eukaryotic translation initiation factor 1A X-linked)
- ERG28 (ergosterol biosynthesis 28 homolog)
- GOLGA2 (golgin A2)
- GTF2E2 (general transcription factor IIE subunit 2)
- HESX1 (HESX homeobox 1)
- HGF (hepatocyte growth factor)
- NCK2 (NCK adaptor protein 2)
- PKP3 (plakophilin 3)
- PLS1 (plastin 1)
- RC3H2 (ring finger and CCCH-type domains 2)
- SYNE2 (spectrin repeat containing nuclear envelope protein 2)
- TMCO1 (transmembrane and coiled-coil domains 1)
- TP53 (tumor protein p53)
- VAMP1 (vesicle associated membrane protein 1)

Down-regulated or lower (59):
ADAM17, ALDH3A1, ANKRA2, ARL2BP, ATF1, ATP6V1E1, BCAR3, BICD2, BIRC3, C1QB, CAD, CASP1, CBFA2T2, CDT1, CRTAP, CUL9, DPT, FPR2, HNRNPH3, HOXB8, HSPG2, IDH2, IER3IP1, IFNGR1, IKBKB,
IKBKE, IL12A, IL22RA1, IMPDH1, INHBE, KIAA0509, KLK13, LMO4, NCKAP1, NFATC4, NOX1, NPAS2, NPEPL1, NPHS1, PPFIBP2, PPIA, PRAMEF11, PRAMEF12, PTPN21, REEP4, RPA1, RREB1, SMC3, TBC1D9, TCFL5,
TEAD3, TOR1A, TRAPPC13, ZNF783, ZNF787, ZNF79, ZNHIT2, ZNHIT3, ZNHIT6
